Organism: Homo sapiens
Source: BioGRID ORCS
Library: GECKO v2 (CRISPRn, knockout, Cas9)
Format: Pool, positive and negative selection
Genes scored: 21661
Analysis: MaGeCK
Study: Sheffer M (2021), PMID 34253920

Hits (2123):
DHX38, NCR3LG1, MIR3909, VWA3A, METTL9, ZIC4, KCNA10, ZNF891, OR56A1, MYL3, GAGE1, FAM120B, STIP1, LYPD1, ACTMAP, ZMYND12, SNX17, SOWAHC, CST8, PRH2, BHMT, CCDC92, MAS1, CBX5, RHOT1,
MIR1471, MIR5681A, RPEL1, MIR4496, UGT1A1, FNDC4, TSSK1B, TSPY1, PLSCR4, NEDD4L, VPS28, WSCD1, SAMSN1, FNDC11, FAM110D, USP17L11, ACTBL2, SNAPC1, LRIT2, STAC3, RETREG3, CDC34, CASK, HP1BP3, NUBP2,
AKAIN1, ABCA10, PLIN2, NANOG, TAAR1, BMERB1, SNX19, CYGB, MPO, B4GALNT1, DAPK1, FAABTP, DPM2, VAV2, BAIAP2L1, RHOBTB3, JAK1, TRIM54, GRID1, MIR7848, RALGAPB, MTMR9, PCDHB9, POC5, TIMM22,
C2CD4B, MIR4684, NBR1, CRABP2, GRIN2D, CD3G, HERC1, NRBF2, EDDM3B, PLK5, TMEM129, ARHGEF28, ADAP2, KRT12, PDCD5, NOSIP, ZSWIM7, HSPB7, LMAN2L, ANKRD28, HSFY1, TOGARAM2, ST6GALNAC3, CREG1, IFNA1,
MIR1271, RPS13, TRIM47, NFIC, SP100, SHROOM3, GTF3C1, ZNFX1, NFATC1, PXK, CC2D2A, C1orf185, GJB6, KCNU1, MIR4734, SEMG1, PRSS3, CCDC116, ASRGL1, ADAT3, THAP6, BATF, DPF1, PRKACG, DCST2,
ZNF302, OR5P3, LGALS7, H2AC21, AREL1, TMEM255B, NSL1, TREML4, MIR22, PLBD2, XAGE1A, KRTAP6-2, HEXA, PPP2R5B, UBL5, DSTYK, USP18, MOK, KLK7, GINM1, USP26, SLCO4C1, GPR6, BTN2A1, ADNP,
ZNF593, CLIP4, SAMD10, TMEM225, ARHGAP31, RTEL1, TAF15, TBKBP1, TRIM40, CYSLTR2, ZNF250, DRC9, MAFG, PAG1, CPA4, GSX1, BMP15, TSR3, HNF4G, C1QTNF1, NFKB2, LAIR1, TXNRD1, PCDH11X, C19orf53,
MIR4280, VAX2, PLSCR2, APOA1, FAM241A, UTP14C, IQCJ, HLA-DQA2, ZNF443, RPRD1B, MIR374B, CCL28, MIR545, SLC22A16, CNP, IGFN1, STK39, XXYLT1, THSD7B, POMZP3, IL1RAPL2, MYG1, SLC35G6, MYH6, CAPN10,
CCDC78, UNCX, APMAP, MELK, GNAI1, PDK4, IFNA17, PLEKHB1, CMKLR1, EXOSC10, RIMKLA, ZNF76, FOXI3, EZH1, SERPIND1, CIMIP2A, BTF3, ERAP1, CNNM4, CYP11A1, HSCB, XRN1, KCNE1, ZNF518B, KCNA7,
MIR4476, ANAPC1, ATP6V1G2, MIR4305, MRPS23, ROBO2, NDUFA9, GLTP, CD63, MIR4744, ALG3, RFXAP, EGFR, HOXB13, SP1, MIR4708, ZDHHC6, KCNH5, SHKBP1, ASCL1, LIPJ, EXOC3L4, MIR577, RPS6KL1, ZFYVE9,
DRC10, FUCA1, ARL14EPL, SLC9A9, MIR616, SYNC, RNASE4, HSD17B7, ST6GALNAC5, TMEM270, AOX1, LLPH, RAB25, TMEM150A, ADAM9, RNF141, SPMIP2, GLOD5, EAF2, KLF11, DCTN3, SHMT1, SLC25A25, PITPNB, LINC02874,
REC8, MIR4420, POLL, BCL2L10, ARHGAP44, NME6, PCED1A, CARD6, DEFB119, EN1, MIR5191, WNT6, FKBP11, DEFB131A, IMPACT, DNAH8, NUP210, SSUH2, MIR219B, ATP10B, UBE3C, TMEM164, EPOP, CYB561D2, LILRB1,
PEX39, SPATA31D4, S100A6, PSMG1, TIMM10, ANXA10, ZNF34, MIR3199-1, MSI1, ZNF366, CALHM3, FIS1, HELT, ASAH2, MYO1C, SRI, HUWE1, TNP2, SEC23B, ABHD1, MRPL10, NUDT10, TYW2, ITPKC, ATG4D,
GSDME, ZNF497, COL1A1, CDKL1, B3GALT1, FXYD7, PBLD, SUSD1, ADAM10, LGR5, MYOZ2, TINAG, CMC2, CPSF4L, EPC1, LANCL1, MIR4695, SULT1A2, HDIP1, MIR4752, MLKL, ST8SIA5, NPRL3, ZBTB10, SLC7A9,
SAMD12, SLC60A1, BCL2L11, ACOX1, MIR6769A, ZNF8, ZDHHC1, CIMIP2B, CATSPER3, CMTR2, PAIP2, ADCY5, CEP43, ARMCX5, TMOD4, TMEM63C, STK11IP, THAP4, GPR37, EAPP, ZNF326, GNPDA1, ATP9A, BRINP2, NEURL4,
CMTM6, SH3RF2, OR6C68, SLC45A1, COL5A3, LAMTOR5, TOGARAM1, ITPR3, REV1, ALDH3B2, NLK, NSD2, MINDY4, ARSF, MIR433, SCX, PGRMC2, IBTK, ZNF786, SF3B1, INPP5D, CCL23, JUND, YBX3, ACTG2,
STAT3, PDK3, TMEM208, STEAP4, CRB1, MTPAP, NOPCHAP1, CNOT8, ANKRD17, RANBP9, TGM7, ARFGEF2, PC, GALNT4, RABL6, OR4D10, CDK5RAP3, TMEM40, MYO18B, SLC14A1, FTHL18P, SDHAF1, ETFDH, BCO2, EPB41L4A,
TMEM101, SEMA5B, PRCD, TBC1D21, IZUMO1, MNX1, IFNGR1, TEN1, CD207, MRPL43, DDAH1, RESP18, KERA, TEX13B, ANP32B, ADGRV1, CXCL11, MIR4298, DMAC1, SIPA1L1, ZMYND15, DUSP11, FAHD1, CACYBP, MIR4453,
SUMF1, GTF2I, TSNAXIP1, OR8U1, PLBD1, ZNF77, GPR161, MRAP2, KCNJ6, SRSF5, HDHD5, LTB, CEP170B, UBXN8, KRTAP5-4, TRERF1, POTEB2, NYNRIN, ZNF750, RHCG, ZNF746, FTCD, COPS2, FAM229B, APBA3,
ZNF548, VIRMA, SERINC3, ATG4A, CDRT15L2, AFM, MIR371A, KRT37, HBG1, MRGPRX2, MMP17, MIR3065, UGT2A1, SPSB1, IFRD2, KCNE5, PDGFC, IL1A, MIR19B2, DLGAP1, TM4SF19, MTERF3, MYOM2, SEM1, MAGEA10,
HINT1, ABCA4, ARL1, CITED1, EEF1A1, PRMT2, NUDT15, MSH3, PLD4, SPACA1, REEP5, NLRC5, SP7, HIPK1, MIR4325, ADAM20, USP17L13, EEPD1, LONRF2, ETV4, RGS22, PPFIA1, MYO5A, FAM120A, TCHP,
FFAR1, GRAMD2A, CLDN14, MIS18A, BRDT, RSBN1L, UBTF, PDP2, IL13, SLC25A44, RASD2, ACVRL1, HOATZ, LMNTD2, ZNF367, CRY2, TMEM33, TMEFF2, RARRES1, PTCHD4, TP53TG3, NMI, CRHBP, TESK1, CAVIN2,
FKBPL, F11R, AP1G1, OR52N5, PRR15L, PRRT4, PGRMC1, TYSND1, ZNF544, OR10A2, TMEM26, MEF2A, SAMD8, ZBTB16, MATN1, MIR138-2, PDP1, PPFIA2, CLCN2, KIR3DL2, CCND2, CCDC126, FOXRED2, SOX15, SAMD1,
MZF1, C19orf44, SHCBP1L, ENTPD1, ISL2, SLC47A1, NKIRAS1, BAG2, NOG, PCDHA1, KGD4, GTF2H3, TRAM2, DIPK2B, BID, TMPPE, GNB2, LYNX1, AKAP12, KIF5B, ADRB3, C12orf43, MIR448, CEP57, TMEM18,
LRR1, TIPARP, MROH9, ANGPTL8, DNMT3A, BMP10, PPP2R1B, INTS6, SELE, GALNT13, PROCR, H2BC4, FLRT1, KRT31, CHD3, DNAH6, ALG1, ARID1A, METTL2B, MIR6068, OR1J4, UBOX5, ZNF780A, ADARB1, ARF3,
TPM2, MS4A2, BARX1, POU2AF2, TIMM9, GRM1, AKAP17A, RIOK3, BCR, CROCC, MIR520E, SVIL, SIGLEC5, TCF19, PKD1L1, NAA25, SLC2A2, PTDSS2, GPR52, GPC2, PLEKHA8, TUBD1, MTMR3, OR2M4, MIR548Y,
MPHOSPH6, PKD1L1-AS1, FAM47E, REG3G, RBMXL2, CUEDC1, GJA4, KPNA2, FASTKD2, NRXN2, PCDHB1, HMX2, ZNF182, MIR6836, PMS2, RIN2, DLGAP3, MIR6841, C8orf34, ZFAND6, RPL35, STAT1, LEO1, PZP, COL2A1,
CRACD, NEDD1, PRPH2, EXD3, TRPC4AP, UBE2Q1, BRINP1, SRGAP3, SLC25A16, DRC2, DPP9, LPAR4, RTCA, C2CD4C, MATN3, AHCYL1, SRM, SMIM13, PHF13, C6orf163, C16orf86, ANKH, EME1, ZNF143, EXOSC6,
MIR597, RAB33A, PPP1R11, AREG, MIR5683, ATP5MJ, SHISA4, PIGF, DEPDC5, IKZF3, ANXA2R, TUBB3, WFDC3, GARIN2, ARL8B, HTR1D, TTC7B, SNRPD2, ILKAP, SPPL2B, ATMIN, LETM1, GBE1, USP2, AGTRAP,
CFAP92, OR4C3, GCOM1, LOC100287534, DHCR24, NUTM2F, TET1, FDX1, CSNK1G3, FRMD6, ERP29, KLHDC7A, DOHH, ANKRD34B, STK24, SLC35B3, MIR3614, CNBD2, MIR4778, PGM5, TCL1B, GBP3, MIR375, ATXN1, INTS12,
KRABD4, TMEM141, C6orf89, ACER2, ZFYVE16, RAB40B, OR14I1, RHOC, PROM1, CRYAA, CNBD1, NPIPB5, SYTL2, ADM, PLEKHM3, ALKBH4, DDR2, ANGPTL3, USP45, LRRC49, FBXO34, LINC03048, FHIP1A, ZIC2, RASL11B,
PPP4R2, MMRN2, ZNF91, MIR4470, CASP3, POLR3E, AAAS, COBL, SAMD4A, PAPOLG, RDH13, CMPK1, TSPAN4, FERMT3, CLDN23, TRAK2, TMEM144, KISS1, KCNAB3, TDRD1, COTL1, ZNF652, FBN2, ZSCAN5B, SV2A,
INSL6, SLC2A12, PDLIM5, NAIF1, SYP, CHRNA1, SLC39A6, DGCR2, ORM1, UFD1, BEGAIN, MIR6131, PTCHD3, COL4A3, ZFYVE26, CYP51A1, SLC13A2, NCAN, METTL1, C11orf71, TXLNG, SCG5, FADD, PPFIA4, UBLCP1,
ECSIT, PAGE2, OTUD7B, POM121L12, COLGALT1, RUNX3, TMEM259, TMEM68, TNFRSF11A, SLC38A3, GEM, SELENOI, RNF152, SCGB1D1, TPBG, KCNC1, ZSCAN25, ZNF106, ZNF749, MIR4441, SLC6A4, TXNDC11, ESM1, SCAMP4, MLLT10,
RBFOX2, CACTIN, ZNF100, MTX1, CCSER2, SPIB, MIR128-1, CLMP, ANAPC11, NRIP3, CRAMP1, PODXL2, UQCRC1, MXD1, INVS, DCTN2, TTC27, PCNX2, RGCC, CDK18, IL3RA, SLC2A4, AGL, SNX13, SOCS2,
MARCKS, CSNK1E, TRPV4, UBQLN1, DENND4C, ZNF446, POLR3G, FADS1, SLC6A11, NCCRP1, SRP72, NUDT16, LURAP1L, DPP10, CLK4, UCHL1, VEZT, KCNJ3, TICAM2, SNCA, L1TD1, DFFA, SLC25A21, DCHS1, SNAP91,
SPPL3, TBC1D3, GSTM4, RAB22A, CCNT2, GRIP1, GABRR1, GAREM1, C1GALT1C1, TRIM27, CXorf49, ARL16, WWP2, DRC11, TMC7, MIR4764, CORO1B, MIR2117, GP1BB, KIRREL1, ATF7IP, ZYG11A, RNF168, ADAM21, RSF1,
CYP4A11, EYA2, RGR, WWP1, ACTR1A, PCM1, SQSTM1, STRADA, SOX10, SLC9A1, CDK2AP1, DYM, TENT5C, CYP2C9, RFX1, RND2, PTGES, BEND2, DCAF8L1, MIR3940, OR2W1-AS1, GRN, KCNJ1, PLGLB1, NPR2,
HEY1, DDIAS, DYSF, SYNDIG1L, DCTD, CCDC47, XKR8, AUNIP, LIN37, MIR5585, SH3BP5, MIR4515, H1-4, ESRRB, BAX, ARHGEF19, JAKMIP1, PSTK, LMX1A, MRPL21, CRB2, RPL17, NECAP2, INO80E, LRATD1,
MPST, KRABD3, SYNRG, HHAT, KCTD13, WDR53, SIRT7, OR51G1, SMAD4, LCE3A, ZBTB24, PGK2, SERPINA7, EEF2K, BTN3A2, MAPK8, CCDC91, TAGLN3, PCDHGA1, ZBTB39, MAGEB3, APPBP2, PAF1, MIR6833, MEI1,
MIR4530, IL17RD, KLC1, IL10RA, SGPP1, NCKIPSD, AGAP3, PEX11A, SAMM50, NRN1L, ZNF480, TMEM174, KCNN2, OR52J3, TNFAIP2, MIR130A, ASAP1, CAMP, HPDL, APOF, GALNT3, ACTC1, ZIM3, OR10G2, URB2,
CAMK1G, PIP5K1A, SULT1A3, PAK6, NLRP13, ELMOD3, OSMR, SLC45A3, MIR384, SEC14L5, OR1E1, STRC, CTNNA1, MIR614, NUDCD2, IL17F, TMEM14EP, ALOX15, COA4, SSR2, ETV1, CEBPG, SLC6A5, KIFAP3, LYSMD2,
TMSB4Y, HTATSF1, HOXC5, NTSR2, RPL39L, AGMAT, HRH4, FBXW8, F2RL3, GTF3C4, TRIB1, IL33R, ZMAT4, IL2RG, ZFC3H1, NOD1, MT1E, PCID2, BUD23, P2RX6, CNTN5, SGO2, EEA1, LY6G6D, NOTCH1,
EYA4, C2CD4D, DNAH14, AKIRIN1, BNC1, ZNF177, MS4A6A, MIR2278, ZBTB9, ZNF146, UBE2QL1, GRK7, PARD3B, SLC19A4P, GYPC, TMEM221, LAMP5, USP28, TUBGCP2, ZNF609, ARSA, SSX4, TLR9, OGA, TNFRSF10C,
CLUL1, DPY19L4, SLC12A1, KIAA1210, SPDYC, RPL30, ESYT3, POF1B, PRLHR, SLC12A5, FLNB, ASPSCR1, BASP1, SERPINC1, TLCD3B, DIXDC1, SHOX2, CMSS1, SIRPD, MIR4633, RAF1, SPTA1, PRG2, DYDC2, SPTB,
MIR608, RNF39, LARP6, DQX1, CRY1, MSANTD3, SLC68A1, SEC11C, PPBP, HIPK4, DOCK3, PREX2, DNASE1L2, SPDYE4, N4BP3, HTR4, ZG16, MARCHF4, FMOD, C1QL3, MGAT4B, CEMIP2, RIOX2, MEA1, TBC1D10A,
OR52B2, MTAP, NTRK3, BARHL1, CACNA1I, BEND7, PCDHB8, SCGB3A1, TMPO, BPIFB6, KREMEN2, EPB41L3, EVC, BPHL, AKAP11, FHIP2A, LCE1B, CACNG8, ERMN, G3BP1, CCL20, GRAMD1B, CYP11B2, PCBP3, ACAD9,
LRP10, ZDHHC16, WFDC8, KRT1, PRAMEF4, HDAC11, BFAR, SNRNP25, TSNARE1, SCRN3, CDK14, EAF1, FLII, RAB36, GCNT1, ZSCAN30, FBXO27, PCDHB4, ATP10A, MUTYH, WSCD2, GRIN2C, PROX1, TMLHE, KRTAP4-9,
ANXA13, PPP1R10, LMX1B, SELENOF, EP400, ZBTB37, E2F8, NPIPA5, BROX, TNK2, DEFB105A, TLR2, DUOXA1, CASP7, ABHD10, RTP1, H2AC7, SAR1B, EGLN1, FBXO47, TPH2, SLC22A4, ITGAE, MIR4671, NEDD9,
SACK1C, RBMY1A1, TMEM248, SOD3, MROH1, KLHL2, LDLRAD4, SRPRA, COPS4, ACAA2, ATP1B2, KCNK9, DCBLD1, KIFC1, SPINT2, ME2, PLCL1, SEL1L3, LMTK1, BTBD9, SCO2, PIGG, XPO1, MIR31, MARCHF5,
MMP26, CCR1, QNG1, SLC22A8, CEACAM5, PMS1, GPRC6A, ARAP3, GPR158, OR6T1, GLB1L2, ASNSD1, NPDC1, CFAP47, MGAT4C, SNRPA1, JOSD2, LDHA, ZNF592, ZNF683, TCF24, C8orf89, CFAP276, H4C14, CSTPP1,
SLFN13, ATP8A2, MIR4423, CTRL, CFAP43, SP4, RBM27, CMTM4, SLC9A2, ZNF318, NRP1, RHOV, CNOT6, ABCD2, WFDC5, ZFYVE19, DTX4, GNPNAT1, CDH11, MEPCE, OR5A2, SH3BGRL3, GALNT18, LARGE2, TAAR8,
IFT140, TPH1, ACTN2, LDHC, ACY3, COMMD10, BTG2, DST, SORT1, DENND2D, MORC3, MIR4661, SLC71A2, PSME2, RSPO3, KIF23, DUSP5, HBA1, CCDC157, SLC39A4, MAST1, SEMA6B, ANKMY1, GRIN3B, DNASE1L3,
ATP6V1G3, HSPA4, ENTPD2, SEPTIN10, IL16, UGCG, MYCT1, H4C2, PASD1, STARD3NL, MIR30B, TMEM132A, STPG1, RAB5A, MEST, PCSK2, FMN2, FTHL17, UBE2F, CDS1, PAGE1, MINDY1, DRAM1, OR2M5, C8orf44-SGK3,
SAC3D1, PANK2, ADIPOR2, CSF2, PRAP1, COL14A1, ABHD8, CSKMT, SMARCAL1, PRG3, SHOC2, KLF13, GALNT10, ASXL1, SLC26A7, ERICH6, SMAD9, ANKRD16, SCUBE3, HACD2, WBP1L, ADAM22, SGPL1, STS, MET,
FAM110B, ENDOG, RNF34, FAM178B, ITGB3, TUBA3C, CIMAP3, KCTD16, UBP1, CHST4, THAP7, OR4F16, IFIT1, AQP8, ILDR1, STMN4, ANKRD49, PLEKHN1, CARMIL1, ABCA8, TSSK4, MINAR2, ARHGEF1, NIF3L1, LRP2,
KRTAP6-1, GRB10, CREBBP, LDHAL6B, KIDINS220, FBXO38, OGFOD1, HBE1, PAX9, VTN, SON, JAK3, GK5, BIRC2, EGFLAM, MYBPC2, ANXA2, OR2A2, ERG28, TRIM28, ZNF426, PLPBP, TLR3, TAF10, TRAF2,
MYO16, TSPAN18, ATP11AUN, CDHR4, AGXT2, ADCY6, HLA-DMB, OR10K2, CALCOCO1, ACSM4, PRND, ZNF605, PSAPL1, CHRNA6, WDR35, UBQLNL, TMEM138, COPS7B, CALML6, SMIM21, DDI2, BNIP2, PJA2, TBC1D14, TMEM156,
SLC38A7, UBAP1L, NYAP1, TBC1D32, OR2G6, PBX1, FAM50B, MARCHF2, ARHGAP22, SLC10A4, CCDC110, EZR, LIPH, HDAC5, AFF2, HGF, CDK10, ARHGEF38, YIPF2, USP44, ACCS, CMTM8, ARIH2OS, KAT14, PSMD10,
LYN, MIR7157, PPP1R9A, KCTD6, RIPPLY3, TRIT1, TLX2, SLC1A3, SH2D1A, PTBP3, MCUR1, TAL2, VSIG2, EFNA1, VSIG10, RAMP1, PTPRR, POLR3D, GLOD4, KLRG1, TPCN1, ZNF324, GORASP2, BORCS5, NR2F1,
LRRC37B, DYNLL2, TCEAL9, STEAP1, EXPH5, DOCK5, TUSC2, LAMB3, CDX2, FBXO31, DNAJC3, CLEC12A, AFG1L, CCDC140, PKN2, SORL1, LYG1, SERPINA9, LCT, GFRA1, ZNF703, TTC36, CDH1, CWC25, ESR2,
CHCT1, KCNH2, POGLUT2, SYT2, HDAC6, CDPF1, OTUD6A, BTBD17, USH2A, STK25, RBM12B, CCDC179, PPARG, SMURF1, CHI3L1, KCNA4, OR51F2, OR2T12, CCDC85A, MIR3675, PAPPA2, RIT2, ZNF708, GTF2H5, ABCB10,
ZNF517, LRPAP1, MIR4307, MTMR4, DUSP16, CELSR3, MYO1B, MIDEAS, C19orf84, ARMCX6, CCBE1, PLEKHG3, C5AR1, CYP27B1, CRYBA1, IDS, TP53I13, LUM, ALDH9A1, NEMP1, CLCN1, MOB1B, MIR5011, DAZAP2, SLC16A10,
C3orf22, GP2, FNDC3B, NPTN, PDHX, MIR6130, DBP, B4GALT5, PITX2, LCN10, CSF2RB, ATP1A3, MIR145, ZNF557, FERD3L, TRPM1, IDUA, SMAP1, COLEC10, SYCN, CTBP1, KCNQ5, CHRD, HFE, B3GNT4,
TCF12, FANCA, PPIC, RNASE9, RBAK, ITIH2, TMEM14B, HAPLN3, TTC3, SERPINB4, TSPYL6, MIR33A, RYR1, MYO1A, CCDC138, PAQR8, GPC5, APOBEC3D, ZFX, STK4, DOK1, SEMA7A, MIR4256, SLC35A2, VSX1,
LYST, PPDPFL, ACSS1, MIR4674, ALAS2, MYBPH, NUDT13, TMPRSS11A, ZNF783, CACNA1E, WDFY3, GPR15, AUP1, JMJD8, DDX4, BARD1, ASCC1, B3GNT6, GP6, OR5AC2, PTPN6, THBS3, MIR510, KCNJ5-AS1, LAPTM4A,
CA12, DUSP21, ZBTB47, FAM9C, ADAMTSL4, CD93, MRPS26, PDPR, TMEM117, SSR1, MAGI3, SLC25A53, PCMT1, RHEX, BDNF, NOTCH2, FAM117B, ATG4C, CD96, EPYC, FOXO1, KRT86, UTP25, ADGRG4, MIR5003,
REPS2, TEKTIP1, GARIN6, ZNF648, SMIM14, SYDE1, FCRL1, DSP, BCORL1, AMBRA1, SNHG32, AP1S3, MAF, MFAP3L, MIRLET7I, S100A11, LINC01465, PITPNA, GK2, SUGP2, MIR1827, MMP3, GCN1, IL1R1, TCEAL6,
APOH, PRRC2A, CHRNB2, SLC35F2, AICDA, CEBPB, ATP7A, PKHD1, SCAMP5, POFUT3, ZFP92, CTSD, UGT2A3, RPGR, ERC2, HFM1, SFMBT1, FOXP4, SFXN2, FANCL, CLK2, FCGR3B, SAR1A, WFDC1, CCN1,
RIGI, LZTR1, IFI35, CACNA2D4, BCKDHB, GNG13, NID1, TTC8, MZT1, SLC4A11, B9D2, MAPK15, SLC5A1, ARFIP1, RPS6KA3, GPR148, SUPT20HL1, RIPK4, DDHD2, CLEC4G, PRR14L, CYP3A7-CYP3A51P, CALHM6, VAT1L, CCDC71,
CNOT12, KAZN, ZYX, CCDC175, SRGAP2D, HGC6.3, SYT6, NOL4, PRKAR2A, COL11A2, TMEM98, NUFIP2, HERC6, SP8, STX16, PLEK2, COL6A6, CCDC169, SLC24A2, ARL8A, TMEM256, GTSE1, SLC6A3, ZFYVE27, POLE4,
MAPK11, MTSS2, GABRG2, SERINC4, FEN1, ACVR1, ZNF45, MARK1, OXSR1, FAM186B, ARHGAP26, HS6ST3, THEMIS, TLE6, PKM, JPH1, TPRG1L, TSC22D4, PRSS53, GSS, HLA-A, ADAMTS9, NCEH1, RNASE1, PCLO,
SDS, CATSPERQ, STX12, ZNF513, NHEJ1, SLC13A4, USP17L10, MCRIP2, SPTLC2, RNF43, SPRR4, CYTH3, PODXL, GALNT11, ADGRE5, DPCD, LRFN2, RNF31, PCDHGA5, TGM1, STX8, TNS4, SLPI, FABP7, SULT1C4,
DECR2, CCR8, SDF2L1, SSX2IP, MPDU1, GSTZ1, FEM1A, CLDN7, ZNF625, LRBA, UQCC5, PLXNB2, ZNF217, MIR3674, KLHDC8A, CCDC117, CEMP1, PAGR1, MLYCD, PCDHAC2, AKAP8L, MYL6, RHPN2, PPP1R7, CERK,
PRAMEF8, PAFAH1B3, OR13C4, RABAC1, OR6S1, DIO1, ADAM12, PDXDC1, APOBEC3F, UNK, ETF1, ABLIM1, TFR2, C11orf16, BCL2L12, OR2J3, MIR6718, PCDH11Y, LXN, ACSL3, TSPAN17, ALDH1L2, UQCR10, FAM47C, ARFRP1,
SCAND3, BAZ1A, AP4B1, MAPK6, TULP4, ERCC5, NRG3, BTLA, ZNF805, NPHS1, PER1, IL17REL, MAP6D1, MAGEA1, OSR2, C1orf146, OR4C46, MIR3619, ALDH1L1, CT83, RUFY1, WDR4, RSRP1, SETD1B, TSR2,
NDUFB10, MAP3K12, MRPL33, NECTIN2, OR2J2, CMKLR2, CDSN, NPC1, PPIL1, MRGPRX1, RAC1, LGALS3BP, MIR518B, FTO, TRIM23, CHMP1B, KIAA0232, COX6B2, RXYLT1, ARHGAP32, THOP1, ATG14, ASPG, OBSL1, YY2,
HASPIN, ADAM11, KCTD5, MSH2, SEMA3F, S1PR3, MIR4452, GPR146, TAAR6, LTF, CYB5R5, ZNF583, MTG1, EPHA10, CDK11B, ZMYND19, PFKFB4, ZNF292, SOCS3, NRARP, CCNL2, MIR4274, SLC7A13, TMEM165, ZNF710,
OTUD3, TSHR, PROKR1, PTPN2, SLC39A1, SNX1, BABAM1, RETSAT, ABLIM2, POLR1B, GRM5, CXXC1, RAD54L2, ATXN2L, MBTD1, MAMDC4, NAGK, CCAR1, NDUFS5, MIR548M, ABCC12, ZNF80, ORC6, MIR6862-1, FOXE3,
PSMD5, WASHC3, MIR6853, SFRP1, KLC3, EIF2B2, KRTAP19-2, NDUFB11, MIR1182, MIOX, LFNG, FGF11, PYGM, PPEF1, ZNF37A, POLG, LSM14A, NUDT19, ICAM4, LINC01587, PLEC, RSPH3, CD84, MAP3K8, TNPO2,
ENPP1, CHMP2B, CD2BP2, F5, ACRBP, SPATA3, CHST3, CWC27, MIR124-3, DUSP3, KLF17, STMN3, SPIC, HCAR3, STIMATE-MUSTN1, SLC7A8, CLN3, WBP1, MPND, NEK4, DLG5, CYB5A, ATP5MGL, MIR4682, L1CAM,
VGLL2, LAMTOR4, SLX9, NKX2-2, NAB1, MIR8052, MIR147A, PLP1, MIR128-2, ZNF175, VGLL4, TUFM, APOL1, OR7G3, IGDCC4, OR2W3, ZFYVE1, CYP4F3, ZKSCAN7, CTXN1, MEAK7, PARM1, MIR4458, USB1, ZNF562,
H2AC25, CRABP1, TMEM87A, HOMER1, SPEF1, CRIPT, MZT2A, MIR106B, TRMT61A, PRM1, MIR3136, PNO1, PRR15, FIBP, NRAS, PACSIN3, KRTAP19-4, SIM2, MIR7705, SDSL, MIR4475, L3MBTL4, PTAR1, GFPT1, SNX7,
ESPN, GRK5, MAMDC2, WDR55, LY86, ADAM8, DOCK7, GYG2, RCVRN, MTHFD1, TOX4, NR2C2AP, NRN1, MGAT4A, CLEC1B, MIR5196, ZNF676, CENPL, HK3, PTPN22, CYSTM1, COL7A1, LRRC47, SUCLG2, HM13,
NXT1, NTMT1, GRTP1, KCNG4, FAM90A1, CDK3, ACADM, MIR2355, RAB11FIP5, MIR670, UBE2G1, MIR7847, CARD19, H1-7, WASHC5, SYT3, FBXO46, ABCC6, LYZ, MIR153-1, FRZB, RTL4, IK

Screen: Cancer cell response to natural killer cells in HCT 15, NK (activated natural killer) cells
Genes with p<= 0.05, enriched (or depleted) sgRNA >=2, and rank of enrichment or depletion <=2,000 are considered significantly enriched|Genes with a significant positive MAGeCK score are enriched, suggesting KO of the hit gene confers resistance to NK cells, genes with a significant negative score are depleted, suggesting KO of the hit gene results in increased sensitivity to NK cells|The authors used an E:T ratio selected to kill ~50% of the tumor cells for each cell line
Cells: HCT 15 (Colonic Cancer Cell Line)
Setup: NK cell exposure, 72 Hours, NK (activated natural killer) cells
Phenotype: cell proliferation
